Organism: Homo sapiens
Source: Harmonizome dataset LINCS L1000 CMAP Signatures of Differentially Expressed Genes for Small Molecules
Set type: small molecule perturbation
Association: gene-small molecule associations by differential expression of gene following small molecule perturbation
Measurement: gene expression by L1000 assay

Increased expression (63):
TYROBP, LAP3, DENND1B, SPON2, YPEL5, ATF3, DUSP4, ROBO1, DDIT3, H2BC21, SAT1, BEX4, KLF6, MME, SRPX, TMEM158, VAT1, WARS1, NIBAN1, TFAP2A, S100P, KRT23, CBS, LPAR6, PCK2,
GRB10, PHGDH, SFRP1, IFRD1, CARS1, NT5E, CDKN1A, ARHGEF2, TRIM2, OLFM4, HMOX1, 1060P11.3, FRY, ATF4, SFRP4, TSC22D3, PROM1, DDIT4, MAN2A1, TRD, SQSTM1, NUPR1, HBD, ASNS, LCN2,
TRDV3, NFIL3, NPIPB3, SNAI2, BTG1, PDLIM3, ZKSCAN1, H2AC6, SARS1, SLC7A11, TGFA, GADD45A, RAP1GAP

Decreased expression (79):
- AGR2 (anterior gradient 2, protein disulphide isomerase family member)
- APOBEC3B (apolipoprotein B mRNA editing enzyme catalytic subunit 3B)
- ASF1B (anti-silencing function 1B histone chaperone)
- ATAD2 (ATPase family AAA domain containing 2)
- ATP1B1 (ATPase Na+/K+ transporting subunit beta 1)
- BIRC5 (baculoviral IAP repeat containing 5)
- BUB1 (BUB1 mitotic checkpoint serine/threonine kinase)
- CA12 (carbonic anhydrase 12)
- CASP7 (caspase 7)
- CCNA2 (cyclin A2)
- CCNB2 (cyclin B2)
- CDC25A (cell division cycle 25A)
- CDC6 (cell division cycle 6)
- CDK1 (cyclin dependent kinase 1)
- CDKN3 (cyclin dependent kinase inhibitor 3)
- CEP55 (centrosomal protein 55)
- CIT (citron rho-interacting serine/threonine kinase)
- COCH (cochlin)
- CYP1B1 (cytochrome P450 family 1 subfamily B member 1)
- DHCR7 (7-dehydrocholesterol reductase)
- DLGAP5 (DLG associated protein 5)
- DNAJB1 (DnaJ heat shock protein family (Hsp40) member B1)
- DNAJC9 (DnaJ heat shock protein family (Hsp40) member C9)
- DSCC1 (DNA replication and sister chromatid cohesion 1)
- DTL (denticleless E3 ubiquitin protein ligase adapter)
- EED (embryonic ectoderm development)
- FASN (fatty acid synthase)
- FEN1 (flap structure-specific endonuclease 1)
- GCH1 (GTP cyclohydrolase 1)
- GINS2 (GINS complex subunit 2)
- GTSE1 (G2 and S-phase expressed 1)
- HOXC6 (homeobox C6)
- HPGD (15-hydroxyprostaglandin dehydrogenase)
- ISOC1 (isochorismatase domain containing 1)
- KIF14 (kinesin family member 14)
- KIF20A (kinesin family member 20A)
- KIF2C (kinesin family member 2C)
- LIG1 (DNA ligase 1)
- MAD2L1 (mitotic arrest deficient 2 like 1)
- MARCKS (myristoylated alanine rich protein kinase C substrate)
- MCM10 (minichromosome maintenance 10 replication initiation factor)
- MELK (maternal embryonic leucine zipper kinase)
- MKI67 (marker of proliferation Ki-67)
- MYBL2 (MYB proto-oncogene like 2)
- NAT1 (N-acetyltransferase 1)
- NCAPH (non-SMC condensin I complex subunit H)
- NEK2 (NIMA related kinase 2)
- NUP62 (nucleoporin 62)
- NUP85 (nucleoporin 85)
- PBK (PDZ binding kinase)
- PCLAF (PCNA clamp associated factor)
- PCNA (proliferating cell nuclear antigen)
- PHB1 (prohibitin 1)
- PLK1 (polo like kinase 1)
- POLE2 (DNA polymerase epsilon 2, accessory subunit)
- PPIF (peptidylprolyl isomerase F)
- PPIH (peptidylprolyl isomerase H)
- RACGAP1 (Rac GTPase activating protein 1)
- RFC2 (replication factor C subunit 2)
- RRM2 (ribonucleotide reductase regulatory subunit M2)
- SHCBP1 (SHC binding and spindle associated 1)
- SLC4A4 (solute carrier family 4 member 4)
- SNRNP25 (small nuclear ribonucleoprotein U11/U12 subunit 25)
- SPAG5 (sperm associated antigen 5)
- STMN1 (stathmin 1)
- SUV39H1 (SUV39H1 histone lysine methyltransferase)
- TACC3 (transforming acidic coiled-coil containing protein 3)
- TK1 (thymidine kinase 1)
- TMEM14A (transmembrane protein 14A)
- TOP2A (DNA topoisomerase II alpha)
- TPX2 (TPX2 microtubule nucleation factor)
- TRIP13 (thyroid hormone receptor interactor 13)
- TSPAN13 (tetraspanin 13)
- TSPYL5 (TSPY like 5)
- TYMS (thymidylate synthetase)
- UBE2C (ubiquitin conjugating enzyme E2 C)
- UBE2S (ubiquitin conjugating enzyme E2 S)
- VRK1 (VRK serine/threonine kinase 1)
- ZWINT (ZW10 interacting kinetochore protein)

Gene set: BRD-K06405410_-666_MCF7_24.0_h_10.0_um
